# 3hr sulfasalazine

Organism: Rattus norvegicus
Source: Enrichr library TG GATES 2020
Set type: genes differentially expressed in rat or human cells and tissues after a compound
Resource: https://toxico.nibiohn.go.jp/english/

Genes (33):
Dennd3, Dhrsx, Rfc5, Anapc16, Efna5, Psph, Hopx, Galnt1, Tent5a, Ctps1, Sppl2a, Mx2, Adora2b, Adrb2, Topbp1, Fitm2, Ifgga2l1, Eif1b, Fgl2, Eif4ebp2, Slc35b1, Chic1, Pltp, Gmps, Slc1a4,
Glyatl2, Zkscan1, Ifit3, Rdx, Cxcl13, Pgp, Slc25a10, Cdkl5
